Cell-essential genes in OVTOKO
Homo sapiens, BioGRID ORCS

To identify gene hits at an FDR < 0.05, ORCS estimated FDRs for the CERES Avana dataset using customized gold-standard positive and negative sets of genes. The custom positive set included genes essential in at least 90% of cell lines in both the CERES Avana dataset (PMID:29083409) and the 10 lines included in Bertomeu et al. (PMID:29038160). The custom negative set included genes essential in zero cell lines from one of the two datasets and in <=10% of the other dataset.

Cells: OVTOKO (Ovary Adenocarcinoma Cell Line)
Setup: Timecourse, 21 Days
Phenotype: cell proliferation
Library: Avana (CRISPRn, knockout, Cas9)
Format: Pool, negative selection
Genes scored: 17670
Analysis: CERES
Hit criterion: Score.2 (FDR) < 0.05
Study: Meyers RM (2017), PMID 29083409

Hits (1664):
RPL12, PSMB3, RAN, RPL37, BUB3, POLR2L, KIF11, MED30, POLR2J, RPS20, TBC1D3C, YRDC, FAU, RRM1, SNRNP200, DPAGT1, EEF2, EIF2S1, NIP7, ANKLE2, LUC7L3, DBR1, SARS1, PSMD7, AIRIM,
SS18L2, CDCA8, RRM2, RPL23, RPS11, MMS22L, SBDS, PSMA3, TXNL4A, RPA2, CDC123, FARSB, RACK1, NCBP2, ETF1, RPS13, MYC, SNRPB, DONSON, SF3A1, CDK7, POP5, POLR2I, VPS25, FBL,
CDC20, GSPT1, RPL4, RPAIN, RUVBL1, COPB1, CRKL, CDC5L, CCT3, SNRPF, RNGTT, RPS6, TBC1D3H, DNAJC17, WDR43, ATP6V0C, RPL19, PSMA6, CDC45, KPNB1, UTP4, NELFB, DDB1, ATP6V1B2, COPS6,
NACA, CNOT3, PSMB6, PRPF38B, RPS9, NEDD1, CCND1, RPL27, ESPL1, PCNA, PFDN2, SUPT6H, SRSF2, PRELID1, AFG2B, TAF6, PSMA1, GEMIN5, PSMD14, POLR1C, SMU1, SNRPD1, BUD31, POLR3A, PDRG1,
EXOSC8, RNPC3, DHX15, RPAP1, POLR3K, SUPT5H, XRCC6, TCP1, RPL11, SON, CDC27, POLR1F, NCAPG, DTYMK, TRMT112, RBM8A, LSM2, RPL32, UTP15, RPS16, PSMB4, ZMAT2, INTS3, PMPCB, SF3A2,
ATP6V1F, HYOU1, RPL9, PSMD4, RPS25, PELP1, PLK1, SNRPA1, COPG1, RPL10A, CCT4, CCNA2, KARS1, DUT, CIAO3, RFC3, SNAPC1, NCOA4, SNRPE, PDCD2, GINS2, PRPF8, SF3B4, ATP6V1A, SNRPD2,
PPP1R2, RPS19, TARS1, SYS1, POLR1E, ATP6V1G1, BUB1B, DHX33, EIF3E, HSPA5, NOL6, LRR1, RPS29, PSMA7, WDR75, EIF3A, HSPE1, CDK1, UXS1, SDE2, CHAF1B, SF3B1, PRPF19, SPC24, SOD1,
SF3B5, COPA, NUS1, OSGEP, VHL, MED11, GMPS, BRIX1, PSMD6, PPWD1, LTO1, PRPF31, RBM25, INCENP, RPLP0, LYRM4, RSL24D1, CHMP6, HNRNPK, SAE1, MED8, PAFAH1B1, MFAP1, FOXD4, TBCB,
WDR18, NUDT21, RPS8, BRF2, EXOSC6, CDC16, RPS28, TAF1C, POLR2C, RPL18, RPL14, EXOSC4, PHF5A, CDC23, RPL35, WEE1, SAP18, WDR82, CNIH4, XAB2, INTS11, TIMM10, DDX49, SFPQ, DDX56,
TOP2A, HSPA9, EIF3G, NVL, POLD3, RRS1, SF3A3, GPN2, CENPW, PCBP1, MDN1, TIMELESS, EIF1AD, TUBB, SAP30BP, RPLP2, RPL24, NOL10, DTL, CHERP, FERMT2, ATP1A1, RMP64, ZNHIT2, MTREX,
PAK1IP1, BYSL, SNRNP25, RUVBL2, RBM22, ARL2, RFC2, DDX41, GINS1, ALG2, DHX8, TNPO3, SRSF7, CHEK1, RAD9A, GARS1, PSMD3, SRP14, PPP2R1A, RPA1, DAD1, POP7, NARS1, YARS1, RPL18A,
HAUS5, MDM2, TUBGCP2, U2AF2, DNAJC9, COPB2, PSMD1, NOP58, ACTR8, CDC7, TUT1, HINFP, LSM7, POLR1A, RPP40, POLE2, SF1, EGLN1, RPL3, RPL36, SEC61A1, RPL7A, MAK16, FBXO5, COPS5,
KIF18B, RBM39, AARS1, NUP43, MIS18A, YARS2, EIF3CL, IPO9, PSMG3, WBP11, GPN3, LONP1, PRIM1, AK6, PPP1R12A, EIF3B, MARS1, HEATR1, ZNG1B, PCF11, SF3B3, SNAPC3, POLR2B, H3C15, RPS3A,
RABGGTA, GRB2, KCTD10, TERF1, ST20-MTHFS, ELP1, WDR74, RPL17, RPL6, NOP56, EIF2B3, UBE2M, IMP3, ZPR1, GTF3A, RPP21, USP5, RPL27A, ELOB, POLR2A, PSMA5, TRRAP, MCM7, SMG6, IK,
NOC3L, CIAPIN1, RPS24, U2SURP, MTBP, RPL23A, SRSF3, CFAP298, DYNLRB1, SMC2, CEP43, NSF, KTI12, RACGAP1, NOP16, TRNT1, RPL31, MTOR, TSR1, HNRNPU, PPP1R8, SNAPC5, POLR3H, HDAC3, NOC4L,
SF3B2, INTS4, PMF1, KIN, PPP1R15B, MVK, SLC39A7, SMG5, CRNKL1, RRN3, DHX37, SENP6, PSMC5, BIRC5, RPS17, PTPN23, EFTUD2, C19orf53, ARCN1, HAUS1, POLR2D, USP7, NCAPD3, ATL2, WDR46,
PYROXD1, CTCF, TRAPPC3, DHDDS, RPN2, CDK4, ATP6V0B, RPL13, EIF5, NIFK, UFM1, CHMP4B, ROMO1, PAM16, SMC4, POLE, LSG1, FCF1, PSMG4, PRPF38A, CTDP1, SLU7, RPS27A, WDR5, ELP5,
SEPHS2, TINF2, TRAPPC4, CRCP, CHAF1A, ZBTB11, NUP85, PRMT5, RPS12, POLR2E, NFS1, PDCD11, CENATAC, HNRNPM, YJU2, WWTR1, ABCF1, EP400, NUP93, THOC1, LSM3, RPN1, BLTP2, YKT6, RIOK2,
RPE, ANAPC2, NAPA, RBM28, NMD3, WDR77, CHORDC1, XRN2, PPP2CA, PRPF4, RFT1, KIF23, TMED7, RPL8, MCM4, FNTB, CLTC, CPSF1, UBL5, ZNF574, PABPN1, CSNK2B, CDAN1, VCP, STRN,
SBNO1, TERF2, WDR55, RAE1, PTPA, RPS15A, AQR, TBCC, LSM8, WNK1, CHD4, RNF4, RBM17, TSPYL5, SNRNP27, SURF6, THOC3, USP36, QARS1, CHMP2A, GUK1, UTP20, EIF6, PRKRA, NLE1,
UTP3, MCM5, TOMM22, SNU13, SRBD1, AAMP, NELFA, PSMC6, MPHOSPH10, ACTL6A, TXN, UFD1, RPS5, ATP2A2, DIS3, NUDC, KANSL2, SACM1L, CDC6, HMGCR, PCBP2, TRIAP1, TOMM40, SNW1, SPOUT1,
PUF60, ECD, BCL2L1, NCAPG2, POLR1H, LETM1, MARS2, RPL37A, TCOF1, DYNC1I2, AMD1, MIS18BP1, TAMM41, KRI1, RPS3, PAX8, SRFBP1, NOB1, LAMTOR4, CENPK, ISCU, TMEM258, PRPF3, RPP30, TAF5,
ZNHIT3, PFDN6, PPP6C, PSMA2, GRWD1, CAPZB, CLNS1A, GBF1, RPA3, JAZF1, RRP15, FAM86B1, SNRNP70, NEDD8, MED17, ARIH1, CCDC86, HNRNPH1, INTS9, PFDN1, ECT2, UBTF, HYPK, CKAP5, SYF2,
DDX21, RIOK1, TRAPPC8, SASS6, UBA2, PRPF40A, CARS1, MAT2A, TLN1, NUP205, KRR1, IARS2, DPH3, CIAO1, SNRPC, NOL9, CYC1, EIF4E, URB1, PRC1, PWP2, NCBP1, CIAO2B, GAR1, ALDOA,
PSMD2, NDC80, VPS41, SYMPK, KANSL3, EFL1, XPO1, PSMC2, AFG2A, RAD21, CPSF3, RPL7, RABGGTB, GTPBP4, ANAPC11, NUTF2, PSMB2, BRD4, EEF1A1, PABPC1, CDK9, WDR7, ZNF830, PPP1R10, MCM3,
MYBBP1A, LCMT1, PAF1, SRSF11, RBBP6, COPS8, SNRNP40, RPAP2, URI1, RPS15, TTC1, SRP72, NHP2, POTEG, EIF3I, TTI2, TTC27, NUP133, LRRC37A3, ANKRD20A2P, IMP4, DCTN5, SMG1, VMA22, PSMG1,
BUD23, PTK2, RGPD6, GPN1, EXOSC2, DCTN6, POLR2G, EWSR1, TRAIP, NOP14, POLD1, PSMD11, STX18, MRPL10, FAM25G, GTF2A2, TAF8, DDX42, ANAPC4, MSTO1, PPA1, ERH, DNM2, SNRPG, YY1,
EXOSC10, NAA15, NSMCE3, PRMT1, MAD2L2, NRF1, NOP2, TANGO6, ORC6, USP8, PI4KA, TUBGCP5, TOP3A, CHCHD1, ELMO2, CINP, PDAP1, BCAR1, DMAP1, H2BC11, DDX24, GTF2E1, UBA5, MCM2, SMN2,
TICRR, NAA50, PSMA4, EMC3, HSPD1, RCC1, MRPS23, ISY1, LAMTOR2, EEF2KMT, TRPM7, ALG14, NOTCH2NLA, PPP4C, RPP14, EIF4A3, SEC61B, DDX27, EIF3F, MRPL21, DHX36, RPS14, NPLOC4, MED22, THOC7,
DDX55, TPX2, TGS1, SMG7, SSRP1, CCNH, RPL26, ACTB, NXF1, BARD1, PPAN, CUL1, WDR12, NFRKB, NRDE2, SSU72, RCL1, EIF4A1, WARS1, SEC13, RPL38, CDC37, CCT2, EIF3D, SRSF1,
POLR3B, NUCLEOLIN, ILF3, HNRNPC, CDC42, ACTR2, TAF7, NOLC1, SARNP, ADRM1, ARGLU1, TMA16, DYNC1H1, EPN3, SPCS3, TUBGCP4, MRPL49, KLC2, PSMB5, GTF2B, EIF2B2, EEF1G, TUBB8, NAPG, CCT5,
SOD2, SIN3A, SNAPC2, CEP192, NDOR1, TMEM127, PGS1, RFK, BMS1, H3C13, PRPF6, DDX10, ALG11, NCAPD2, RRP12, RBBP5, PSD4, KRTAP4-2, SPDL1, GRPEL1, PSMD12, BUD13, EIF3M, PSMC3, PHB2,
SART3, EBNA1BP2, NPAT, COPS2, IPO7, EPRS1, TUBGCP3, MED6, PLK4, ORC1, RPS27, RPLP1, RBM19, POU5F1B, NUF2, BOP1, TAF1D, RPTOR, BANF1, TUBG1, ESF1, SLC35B1, DARS1, CACTIN, SRP19,
CPSF4, POLR2H, MRPL53, SPRTN, GTF2A1, COPZ1, FXN, NOL7, MRPL33, ZBTB35, RSL1D1, PELO, ZNF207, PMPCA, KAT8, WDR48, COG3, CNOT2, EMC1, EIF3H, ANKRD17, FIP1L1, ILF2, TONSL, TSEN54,
MRPL43, NDUFB6, NOM1, MNAT1, DENR, DNAJC8, RPS18, SDHD, FMC1-LUC7L2, SART1, PKM, CTU2, CHMP5, RBM42, GLE1, SNF8, SNRNP35, GGPS1, BRD2, CTNNBL1, PIK3C3, UBR4, BORA, FGF10, H2AC4,
HAPSTR1, PAXBP1, CFD, DNAAF10, CLP1, NOP10, NDUFAF8, CEP131, INTS5, SMC3, COPE, CPSF2, FNTA, HSPE1-MOB4, RPSA, DDX47, MIPEP, PSTK, NOL8, UCHL5, AURKA, RBM14, XRN1, U2AF1, TMED8,
UPF2, PSME1, MOG, UBIAD1, GGTLC2, CDCA5, STIL, RPL34, WDR3, LRRC37B, HMGCS1, GSTT2B, ZNG1C, ELP6, DCLRE1B, SPATA31A6, RBAK-RBAKDN, NOP9, RBBP8, SPC25, MRGBP, TPR, PC, PSMB1, PFDN4,
VARS1, VMA12, TRAPPC1, TMSB10, RPF1, NUDT4, SEC61G, SLC7A6OS, SLC7A5, MMS19, INTS1, VPS51, ADSL, NUBP1, KRTAP5-7, DCTN3, ARMC7, EMC7, RBM4, ELL, TFRC, H2AX, SEH1L, PSMD13, MRPL41,
PHAX, NAA25, CDC40, ZNF622, STARD7, PHB1, CWF19L2, GTF2F2, TAF10, GAPDH, CDK6, EXOSC5, MKNK1, RTF1, SMNDC1, ANAPC13, EIF2B1, HSF1, NDUFS5, TSFM, BDP1, DDX18, H2AC12, EIF2B4, SCFD1,
729574, EIF1, IARS1, NOP53, CSTF3, SRP54, RPS23, DHX16, MOCS3, TOR2A, RPL28, URM1, YBX1, DDX20, AURKB, TRAPPC11, DNM1L, ATP5F1E, NPIPA1, ANLN, CFLAR, H2AZ1, WDR83OS, ESS2, RPS2,
TBCA, AQP7, FEN1, BUB1, SRCAP, RAD51D, AP2S1, PPARGC1B, NAA20, MRPL15, OIP5, KLF5, ABCG1, HNRNPL, ANKRD36, PWP1, CCDC59, CENPN, CBX1, TOP1, CHCHD4, MRTO4, UPF1, ANKRD49, RBM48,
COX7C, SETD1A, GPS1, COX17, WDR70, NUP160, ATF4, TEX10, ACTR10, ZFP36L1, YAE1, POLR2K, UTP11, NDUFA8, GOLGA8K, YPEL5, LINC03124, PPP1R7, MLST8, UTP18, UQCRFS1, MEPCE, TOPBP1, SKP2, MAX,
NBAS, VMP1, INTS7, NAT10, STAT5A, PRRC2A, TPI1, DDX11, CDT1, PLRG1, POLA2, KLF16, HAMP, CWC22, RAB18, RRP7A, PSMG2, IFT70A, INS, RNPS1, GINS3, HUS1, TSG101, PTMA, SFSWAP,
NUP155, MCMBP, EXOC2, HIRA, MED18, COP1, DDX51, MRPL16, KRABD5, PTBP1, HSPA14, RBMXL1, RPL15, PXN, NAF1, EIF2B5, UBE2L3, VPS18, SEM1, RNMT, RNF14, RTTN, SEC16A, SUPV3L1, HARS1,
PFN1, ALG1, DDX54, APOC1, POLR2F, TMED2, ZNF335, ARRB1, WDHD1, UBE2O, TCERG1, NUMA1, CTPS1, TIMM44, ZNF559, FADD, DERL2, RPL17-C18orf32, CMIP, SLC3A2, PLA2G10, MRPS31, ZW10, ZNF511, DIMT1,
YJU2B, TICAM2, PPM1E, ZNF407, RANBP2, RPL36AL, CCDC12, SNIP1, EXOSC1, EXOSC7, MRPS11, BRCA2, SUGT1, TTF2, GMPPB, COPS4, BAP1, DYNLL1, MRPL27, NRBP1, MRPL18, ATP5F1B, NUP214, PRELID3B, PPME1,
UBAP1, PPIL4, ZNF492, MECOM, NUFIP1, OR1J1, XYLT2, ELP3, MRPL57, EXOSC3, MASTL, CMTR1, ANAPC5, NUCB1, RPP25L, SHQ1, C8orf33, ATP5MF, HAUS6, ATP5ME, HAP1, TRA2B, CSE1L, IPO13, ATP6V1E1,
HS6ST1, ZMAT5, RTCB, ARF4, TOMM20, H2AC20, FRG2, EXOC8, SGF29, MRPL32, RHOQ, PPAT, IFITM3, CCAR1, E2F1, TBL3, FARS2, LTV1, ARGFX, HOXD13, UBR5, CENPE, VPS13D, DLG1, DTHD1,
METTL16, SEPSECS, ERCC3, PSMD8, STX5, RNF20, C19orf25, ATP5F1D, MRPL51, TACC3, PROCA1, SLC25A10, TXNRD1, UBE2D3, POGZ, RINT1, PSMC1, TAF12, CDK11A, CENPA, FOXE1, MRPS22, NPEPPS, EEF1B2, DNTTIP2,
EXOC1, COPS3, BRF1, RABIF, KLHL11, GOLGA6L1, TFIP11, RARS2, SLC25A3, HSD17B12, NMT1, MAPRE1, PPIL1, MRPS34, FNBP4, MRPS21, SEC63, AHCY, ZWINT, ELAC2, DDOST, TAX1BP1, XRCC3, NDUFA2, UQCRH,
KRTAP4-7, IPO11, ANKRD11, ALG1L1P, NKAPD1, ACTG1, TMEM184A, MVD, VPS37C, DOLK, KIDINS220, THAP1, TSLIG3B, TP53RK, MED1, MRPL4, DGKE, PI4KB, SARS2, MTRNR2L8, TPP2, NUP153, PPP4R2, WDR24, TIMM23,
CLSPN, LLPH, VPS28, CENPX, GNL2, MRPL38, GNB1L, SUDS3, ATR, UBA3, TFAP4, AHCYL1, TTI1, C1orf74, ZFC3H1, DDX23, PGD, PSMC4, THG1L, MANF, ZFR, CMPK1, ELOA3BP, MRPL45, POLG2,
NAGLU, UQCC1, DOHH, VCPIP1, POLR1B, MED4, LCE1C, PDCL, ZNF14, EIF5B, NELFE, HAUS4, OR11H1, ACO2, RAC1, LGALS3BP, RAD52, ZNF638, TMX2, RPL30, HERC2, ZNF442, TNPO1, FPGS, RFC5,
CPSF6, SPCS2, CCNL1, SNAPC4, NSA2, EXOC3, STEAP3, INO80B, POP1, MRPL12, CEBPZ, XPR1, VIRMA, ISG20L2, KCMF1, ZNHIT6, ATP5MG, PTDSS1, KDM2A, ELP2, COASY, HMCES, STRIP1, COG2, KHDRBS1,
TIMM13, ABHD11, ICE1, MICOS10, CPNE7, RPL5, RCC1L, JMJD6, CSTF1, GLRX3, SLC2A1, PPP2R3C, SUPT16H, TARS2, PKMYT1, CCNB1, PCID2, SUGP1, USPL1, UFL1, NUP98, SCAF1, POLD2, ZFP69B, DDX46,
CDIPT, SDHAF1, ZNG1E, DDX6, CFAP20, RPL41, NUP62, XPO5, COQ4, CHLSN, ATG9A, KIF18A, SNRPD3, SPDYE2, TBC1D3B, SEC62, RBBP4, TBC1D29P, COA7, TSEN34, PNN, OGDH, PET117, DPM3, PNPT1,
EIF4G2, SPRYD4, DHFR, NBPF3, XRCC5, KIF2C, TEDC1, PTCD3, MCM3AP, USP17L5, MZT2A, RABAC1, PHF12, MIEN1, CUL2, NDUFS3, TNNT2, RUMY2, HOXC10, MMP25, SAP130, HNRNPA0, NBPF11, SKA3, OR3A3,
CHKA, GTF2H2C, MTPAP, PPP2R2A, NHLRC2, CSKMT, LARS1, NOL12, EXOC4, SETDB1, GINS4, MRPL19, IFITM2, BANP, CWC27, CCDC174, PMVK, RTRAF, RPS19BP1, EARS2, CHMP7, THOC5, ANAPC15, SETD5, UBXN4,
NUP54, OTOP1, PYM1, DHX9, RELA, MAU2, GNB2, H2BC6, CCT8, ROPN1L, AARS2, PRDM10, ZNF658, CHMP1A, RRAGA, SDHC, METTL3, KRT8, GCN1, MRPS16, DPM2, ASB4, NDUFA5, MED7, ARMC6,
CENPF, TFPT, POLR3F, ILK, GALP, BTF3L4, GSDMA, METAP2, RANGAP1, SYNCRIP, EIF3L, SRPRB, CENPT, SOCS3, SLC16A1, NIPBL, NSMCE1, IMPDH2, ZNF382, UTP23, EXOSC9, POLR3C, SRPRA, ASH1L, H2BC4,
TBL1XR1, GFPT1, ALG12, AGAP6, RNF8, GPAT2, ZNF254, ATP5F1C, MCM6, DDX19A, FAF2, UQCC2, TBCE, LURAP1L, ATRIP, LIMS1, MIOS, PLGLB2, PTPN11, CYCS, MUS81, RB1CC1, BRMS1, NSL1, PTAR1,
DNAJA3, ELP4, DHPS, SELENOW, GSTA2, PCNX3, NDUFAB1, MRPL54, TNS3, GTF2H1, ZNF816-ZNF321P, BCAS2, AASDHPPT, GEMIN6, TAF4, ATIC, MRPL2, HAUS3, CENPC, CORO6, SDF2L1, MRPL55, ING3, CYP27B1, RAD51C,
SRP9, CTDSPL2, OR2T3, PDCD5, GGT1, DLGAP5, SCAP, UQCR10, GTF3C4, ATMIN, AGAP5, NUP107, FAM32A, PPIA, ATP23, TUBA3D, UQCRB, NDUFA11, ATP1B3, COQ2, ITGA3, TEN1, AATF, NUP88, NPB,
KCTD5, SMAD9, ZBTB17, PHKG1, RPS7, CEP97, EDC4, ITGB7, CADM4, GTF3C6, GPI, WDR73, BOLA2, TAF3, ZCCHC9, FTSJ3, MKRN1, HSCB, EGLN2, SPNS1, COX5B, MEX3A, H2AC18, TBCD, DCTN2,
MRPS26, XTBD1, CCT6A, TTF1, ZCRB1, GTF3C5, CCDC71, OR10T2, SERBP1, OSTC, UBE2N, HNRNPR, DDX59, HAPLN2, CCDC78, AP2M1, WDR26, MRPS18B, YEATS4, LIN54, AHCTF1, FNDC10, H2BC3, MRPL24, HARS2,
MRPL35, NCOA5, AP1G2, GPX4, SRF, CUL7, TIPIN, GFER, FOSL2, ZNF205, ZNF317, RPAP3, MRPS12, INO80, TRIM49C, E2F3, CEP295, UBE2E3, TMEM240, RAD51, ARHGAP11B, OR4N2, H3-3A, RBM34, OR2A1,
ZNF236, PPP1R11, COG1, SGO1, PES1, CRLS1, CNOT9, SRD5A3, LINC02875, DARS2, ERBB2, ANAPC1, TUBGCP6, FOXS1
